CPC018 A549 6H-ncs-382-10.0
Homo sapiens, Enrichr library LINCS L1000 Chem Pert

Set type: genes differentially expressed after treatment with a drug or compound
Resource: https://clue.io/

Up-regulated or higher (54):
- ALOX5AP (arachidonate 5-lipoxygenase activating protein)
- ATP6V0E1 (ATPase H+ transporting V0 subunit e1)
- AVEN (apoptosis and caspase activation inhibitor)
- CCND2 (cyclin D2)
- CEP104 (centrosomal protein 104)
- CRTAP (cartilage associated protein)
- CXCL2 (C-X-C motif chemokine ligand 2)
- DPT (dermatopontin)
- DTX2 (deltex E3 ubiquitin ligase 2)
- EI24 (EI24 autophagy associated transmembrane protein)
- EPS8 (EGFR pathway substrate 8, signaling adaptor)
- HNRNPA3 (heterogeneous nuclear ribonucleoprotein A3)
- HUNK (hormonally up-regulated Neu-associated kinase)
- HUS1 (HUS1 checkpoint clamp component)
- IBTK (inhibitor of Bruton tyrosine kinase)
- ID4 (inhibitor of DNA binding 4)
- IER3IP1 (immediate early response 3 interacting protein 1)
- IFT81 (intraflagellar transport 81)
- IL12A (interleukin 12A)
- IL16 (interleukin 16)
- IL22RA1 (interleukin 22 receptor subunit alpha 1)
- IMPDH1 (inosine monophosphate dehydrogenase 1)
- ITGA10 (integrin subunit alpha 10)
- JUN (Jun proto-oncogene, AP-1 transcription factor subunit)
- KAZALD1 (Kazal type serine peptidase inhibitor domain 1)
- KIAA0509
- LILRB3 (leukocyte immunoglobulin like receptor B3)
- MAU2 (MAU2 sister chromatid cohesion factor)
- MFNG (MFNG O-fucosylpeptide 3-beta-N-acetylglucosaminyltransferase)
- NPAS2 (neuronal PAS domain protein 2)
- NPBWR2 (neuropeptides B and W receptor 2)
- NR4A3 (nuclear receptor subfamily 4 group A member 3)
- OLFML2B (olfactomedin like 2B)
- PKLR (pyruvate kinase L/R)
- PMP22 (peripheral myelin protein 22)
- PNP (purine nucleoside phosphorylase)
- PPOX (protoporphyrinogen oxidase)
- PRB1 (proline rich protein BstNI subfamily 1)
- PRNP (prion protein (Kanno blood group))
- PROM1 (prominin 1)
- SULT1E1 (sulfotransferase family 1E member 1)
- SYNRG (synergin gamma)
- TAF4 (TATA-box binding protein associated factor 4)
- TAF6 (TATA-box binding protein associated factor 6)
- TCF12 (transcription factor 12)
- TIMM8A (translocase of inner mitochondrial membrane 8A)
- TJAP1 (tight junction associated protein 1)
- TM9SF1 (transmembrane 9 superfamily member 1)
- TMEM106C (transmembrane protein 106C)
- WASHC3 (WASH complex subunit 3)
- WNT7A (Wnt family member 7A)
- WSB2 (WD repeat and SOCS box containing 2)
- XK (X-linked Kx blood group antigen, Kell and VPS13A binding protein)
- ZNF492 (zinc finger protein 492)

Down-regulated or lower (28):
ADCY2, ADGRB3, ARF1, ARHGAP25, ATP2B2, B3GALT1, BBX, CALM1, CENPM, CIB2, CNTFR, COQ8A, DCUN1D4, DIAPH1, DKFZP547G183, DOK4, DPY19L2P2, EHD1, EIF1AX, FKBP4, FPGS, HADHA, KNOP1, LIMS1, NMT1,
SLC25A46, SPX, ZNF91
